Organism: Homo sapiens
Source: Enrichr library LINCS L1000 Chem Pert
Set type: genes differentially expressed after treatment with a drug or compound
Resource: https://clue.io/

Up-regulated or higher (19):
- BACE2 (beta-secretase 2)
- BAG3 (BAG cochaperone 3)
- CHI3L1 (chitinase 3 like 1)
- CXCL8 (C-X-C motif chemokine ligand 8)
- DDIT4 (DNA damage inducible transcript 4)
- DNAJB1 (DnaJ heat shock protein family (Hsp40) member B1)
- GADD45B (growth arrest and DNA damage inducible beta)
- GNB5 (G protein subunit beta 5)
- HSPA1A (heat shock protein family A (Hsp70) member 1A)
- HSPA6 (heat shock protein family A (Hsp70) member 6)
- HSPH1 (heat shock protein family H (Hsp110) member 1)
- JMJD6 (jumonji domain containing 6, arginine demethylase and lysine hydroxylase)
- JUN (Jun proto-oncogene, AP-1 transcription factor subunit)
- LCN2 (lipocalin 2)
- MLPH (melanophilin)
- SAT1 (spermidine/spermine N1-acetyltransferase 1)
- SDC2 (syndecan 2)
- SLC39A8 (solute carrier family 39 member 8)
- TGFA (transforming growth factor alpha)

Down-regulated or lower (34):
ACTC1, AMIGO2, ANXA6, BEX1, CFB, CMAHP, CPB1, CXCL10, GABRP, GEM, GLUL, HMGA2, HMGCR, HNMT, IFIT1, IGFBP5, JAG1, LGR5, LSM5, MCOLN1, MYL1, MYLK, NEFH, NREP, PAN2,
PEG3, PLAGL1, PSMB8, RCAN1, SCGB1D2, SELENOP, SERPINE1, SNAP25, TAC1

Gene set: LJP006 MCF7 3H-radicicol-0.12
